Organism: Homo sapiens
Source: Harmonizome dataset Tahoe Therapeutics Tahoe 100M Perturbation Atlas
Set type: drug perturbation
Association: gene-drug perturbation associations by differential expression of gene following drug perturbation
Measurement: gene expression by RNA-seq

Increased expression (100):
MYH9, AKAP12, TRIO, NAV2, DST, SOD2, MSN, ELL2, IGFN1, ABL2, FNDC3B, RTN4, NDRG1, IL1RAPL1, HDAC9, APLP2, SPTBN1, CREB5, RBMS3, FRMD4A, TANC2, NAMPT, FMNL2, ANKRD1, JMJD1C,
SFTPA2, FLNB, ATXN1, SDK1, LRRFIP1, LPP, UBE2E2, PALM2AKAP2, ABCA1, DCBLD2, ETS1, RB1CC1, MACF1, KCNMA1, PHLDB2, SAMD4A, SLC35F3, IGF2BP2, RUNX1, EGR1, IMMP2L, ADAM12, FRMD5, CEP250, ASAP1,
FOXO3, STC1, NONO, FRMD6, IGF2R, PPARD, ARF4, CORO1C, DYNC1H1, FAM219A, MT2A, DTNA, NFKBIZ, MCL1, UAP1, AGAP1, CDCP1, EEF1A1, HIVEP2, PPFIBP1, ABTB3, DIAPH2, VEGFA, TNIP1, ITGB1,
COL6A3, AFF3, EGFR, PPP1R15A, SMYD3, GRIN2A, SPAG9, MAP1B, BTBD9, IL6ST, SUPT3H, USP9X, RPL35, ACTN1, EPB41L2, KPNA4, SRRM2, CLIC4, STARD13, MYO10, ZFAND3, FHIP1A, APP, KIRREL1, AK1

Decreased expression (100):
VIM, IGFBP3, TPT1, HSPA5, GAPDH, FTL, HSP90B1, PTMA, MARCKS, RPS24, BICC1, ERO1A, IER3, RPL35A, RPLP1, UGCG, NAP1L1, ACTG1, VCAN, POTEF, TPM4, HLA-B, CANX, FTH1, PNRC1,
RPL23, PGK1, BTG1, GOLGA4, CTSD, LDHA, SCD, P4HA2, TGFBI, NUCKS1, COL1A1, DEK, COL1A2, SPARC, THBS1, KPNB1, RPL26, HIF1A, TPM1, SFRP1, VDAC1, NPEPPS, BIRC3, BHLHE40, SEPTIN7,
PFKFB4, SLC38A1, SRGN, WTAP, GNAS, TAF1D, HLA-E, P4HB, TMEM123, TKT, ANXA2, RPL39, EDIL3, EXT1, KDM3A, WSB1, P4HA1, MTDH, AHI1, SQSTM1, RPL27A, MBNL2, TAX1BP1, STT3B, RPL34,
RPS6, IRF2BP2, HSPD1, LOC102724023, RPL38, FUS, EIF1, CALR, RPS25, PTP4A2, GNB1, TMEM178B, LCORL, BBX, EIF2S3, RTN3, GPHN, RPL37A, HLA-A, ARID4B, ALCAM, ASH1L, TBC1D8, RBM3, STAU1

Gene set: Peretinoin_SNU-423
Peretinoin perturbation in SNU-423 cell line (Tahoe Therapeutics)
